Set: GSE108326 1 V 0 DOXYCYCLINE MOUSE
Species: Mus musculus
Database: Enrichr library RummaGEO DrugPerturbations 2025
Study: GSE108326
Set type: genes differentially expressed after treatment with a drug or compound
Resource: https://rummageo.com/

Up-regulated or higher (1392):
6430548M08Rik Aacs Aak1 Abcc1 Abcd4 Abcf3 Abhd10 Abhd5 Abi1 Abtb1 Abtb2 Acap2 Acbd3 Acbd5 Aco1 Acod1 Acot9 Acox1 Acsl4 Acss2 Actb Actn1 Actn4 Actr10 Actr1a
Actr3 Acvr1b Acvrl1 Adam8 Adam9 Add3 Adgre1 Adhfe1 Adipor1 Adora2b Adora3 Adprh Adprhl1 Aff4 Agfg1 Agfg2 Agl Ago3 Agpat3 Agpat4 Ahcyl1 Ahcyl2 Ahnak Aida Aifm2
Aim2 Akirin1 Aktip Alcam Alox5 Mak Angpt2 Ankrd52 Ano10 Antxr2 Anxa1 Anxa11 Anxa2 Anxa4 Anxa5 Anxa6 Anxa7 Aoah Ap1g1 Ap3b1 Apbb1ip Aph1a Aplp2 Apobr Appbp2
Aprt Aptx Aqp9 Arap3 Arf1 Arfgef1 Arfgef2 Arfip1 Por Arg2 Arhgap25 Arhgap30 Arhgef3 Arhgef7 Arid5b Arih1 Arl2bp Arl3 Arl4c Arl5b Arl5c Arl6ip5 Arl8a Arl8b Arnt
Arpc2 Arpc5 Arrb2 Dok1 Asah1 Asb7 Asdurf Asph Atf3 Atf6 Atg7 Atg9a Atmin Atosb Atox1 Atp1b3 Atp2c1 Atp6v0a1 Atp6v0b Atp6v0c Atp6v0e Atp6v1a Atp6v1b2 Atp6v1c1 Atp6v1d
Atp6v1e1 Atp6v1g1 Atp7b Atp8a1 Atp8b2 Atxn2 Avl9 Axl Azin1 B4galt1 B4galt5 B4galt7 Bahd1 Baiap2l1 Bank1 Bbln Bcar3 Bcat2 Bcl10 Bcl2l1 Bcl2l2 Bcl3 Bhlhe40 Bicd2 Bin2
Bin3 Birc2 Blcap Bmp2k Bmx Borcs6 Braf Brip1 Brox Brwd1 Btg1 C1galt1 C1galt1c1 C2cd2l C3ar1 C5ar1 Cab39 Cacul1 Calm1 Camk2g Camsap2 Capg Capn2 Capzb Card11
Card19 Carhsp1 Cass4 Castor2 Cav2 Cbl Ccdc186 Ccdc88c Ccl2 Ccnc Ccnd1 Ccndbp1 Ccng1 Ccny Ccr1 Ccser2 Cd14 Cd200r1 Cd274 Cd300lf Cd38 Cd44 Cd52 Cd53 Cd68
Cd74 Cd80 Cd81 Cd82 Cd84 Cd86 Cd9 Cdc42 Cdc42ep2 Cdc42ep3 Cdc42se1 Cdc42se2 Cdc50a Cdipt Cdk18 Cdkn1a Cdkn2b Cdkn2d Cds2 Cep19 Cept1 Cers5 Cers6 Cflar Cgrrf1
Chac2 Chka Chm Chmp1b Chmp2a Chmp2b Chmp5 Chp1 Chrna2 Cish Ckap4 Ckb Clcn5 Cldnd1 Clec1b Clec4d Clec4e Clec5a Clic4 Clip2 Cln3 Cln5 Cln8 Cltc Cmip
Cmpk1 Cmtm6 Cmtr1 Cndp2 Cnot12 Col5a1 Coq10b Coro1a Coro1c Cotl1 Cpeb4 Cped1 Cpne1 Cpne3 Creld1 Crybb1 Crybg1 Csde1 Csf1 Csf2 Csf2rb Csnk1e Csnk1g1 Csrnp1 Cstb
Ctnna1 Ctsc Ctsd Ctse Ctsl Ctsz Cwc25 Cyb561a3 Cyb5a Cyb5r1 Cyba Cybb Cyfip1 Cyfip2 Cyld Cyp11a1 Cyp2s1 Cytip D5Ertd579e Daam1 Dab2 Dagla Dapk2 Dcaf6 Dcstamp
Dcun1d3 Ddit3 Ddx28 Degs1 Degs2 Dennd10 Dennd11 Dennd1b Dennd2c Dennd3 Dennd4c Dennd5a Desi2 Dgat1 Dgat2 Dgka Dgkd Dgke Dgkh Dhrs11 Dhrs9 Diaph2 Dip2a Dipk1a Dmxl1
Dmxl2 Dnaaf9 Dnah6 Dnajb2 Dnajb5 Dnajc14 Dnajc15 Dner Dnmbp Dnpep Dock2 Dock5 Dok2 Dolpp1 Dpysl2 Dram2 Dse Dusp10 Dusp11 Dusp13a Dusp16 Dusp22 Dusp5 Dusp6 Dusp7
Dync1i2 Dync2i1 E2f2 Ebi3 Edem1 Eea1 Eeig1 Efhd2 Egr3 Ehd1 Eif4e3 Elmo2 Elovl1 Elovl5 Elovl7 Emilin2 Eml2 Emp1 Entpd1 Epb41l2 Epha2 Eps8 Ero1b Esd Esyt1
Esyt2 Ets2 Etv3 Etv5 Evi2a Evi2b Evl Exoc2 Extl3 F10 Faf2 Fam117b Fam120a Fam167a Fam170b Fam20c Fam217b Fam241a Fas Fastkd3 Fbh1 Fbxl2 Fbxl3 Fbxl4 Fbxo28
Fbxo33 Fbxo4 Fbxw7 Fcer1g Fdft1 Fgd6 Fgl2 Fgr Fhip1a Fhip1b Fhl3 Ficd Flot1 Flvcr1 Fmnl1 Fndc3b Fnip1 Fnip2 Fosl2 Foxj2 Foxn2 Frrs1 Fth1 FTL Fxyd5
Fyb1 G6pdx Gabbr2 Gadd45a Gadd45b Gadd45g Gale Galnt11 Galnt6 Gan Gas7 Gbe1 Gch1 Gclm Gcnt1 Gcnt2 Gde1 Gdf15 Gdi2 Gfpt1 Gfra1 Ggh Ggnbp2 Ghdc Ginm1
Glipr2 Glrx Gltp Glud1 Gna13 Gnb1 Gng2 Gngt2 Golga4 Golgb1 Gpat3 Gpatch3 Gpkow Gpr65 Gpsm3 Gramd1b Gsap Gsdmd Gsk3b Gskip Gss Gucd1 Gsr Hacd2 Hapstr1
Havcr2 Hcar2 Hck Hcls1 Hdac4 Heatr5b Herc1 Herc4 Hexb Hibch Hip1 Hip1r Hivep1 Hivep3 Hk1 Hk2 Hmgcl Cpd Hook3 Hopx Hpgds Hps3 Hps6 Hpse Hsd11b1
Hycc1 Icam1 Icosl Id1 Id2 Idh1 Idnk Ier2 Ier3 Ier5 Iffo2 Ifi30 Ifitm10 Ifnar1 Ifngr2 Ifrd1 Igfbp6 Igsf6 Ik Ikbke Il13ra1 Il17ra Il18 Il18r1 Il18rap
Il1r2 Il1rn Il27 Il2rg Il6 Ilk Ilrun Inf2 Inhba Inpp1 Inpp4a Inpp5f Insig2 Insr Ip6k2 Ip6k3 Iqgap1 Iqsec1 Irag2 Irak2 Irak3 Irf4 Irf5 Irgc Ist1
Itch Itga5 Itgal Itgam Itgav Itgax Itgb2 Itih1 Itpr3 Itprid2 Itpripl2 Itsn2 Jak2 Junb Jup Kcmf1 Kcnh1 Kcnh7 Elk1 Kcnj2 Kcnk13 Kcnk6 Kctd10 Kctd12 Kctd20
Kctd6 Kdm7a KIAA0040 Kif16b Kif1b Kif21b Kif3b Klc1 Klf3 Klf6 Klf7 Klhl12 Klhl2 Klhl28 Kmt5a Kpna4 L1cam Lactb Lag3 Lasp1 Lcn2 Lcp2 Ldlr Leprotl1 Lfng
Lgals3 Lgals8 Lif Lin28a Litaf Lmbr1l Lmna Lonp2 Lpcat2 Lpin2 Lpl Lpp Lpxn Lrch1 Lrch3 Lrp12 Lrrc27 Lrrc41 Lrrc42 Lrrc75a Lrrc8b Lrrfip1 Lrrfip2 Lrrk2 Lsp1
Lta Ltb Lyn Lyrm1 Lysmd1 Lyst M6pr Macir Maea Mafg Malt1 Map2k1 Map2k3 Map3k12 Map3k2 Map3k5 Map3k8 Map4 Map4k4 Map7d1 Mapk13 Mapk3 Mapk9 Mapkapk2 Marcksl1
Mark4 Mbd2 Mbnl2 Mboat1 Lpcat4 Mboat7 Mbtps2 Mctp1 Mcub Mdfic Mdh1 Mdk Mdm2 Mef2a Megf9 Metrnl Mff Mfsd1 Mfsd6 Mfsd6l Mgat4a Mgrn1 Mia2 Micall2 Mid1ip1
Mier1 Mindy1 Mindy2 Mindy3 Mink1 Mitf Mkrn1 Mlxipl Mmd Mmp14 Mob1a Mocos Mocs1 Mon2 Morc3 Morn4 Mospd2 Mpc1 Mpc2 Mr1 Msmo1 Msn Mthfr Mthfs Mtm1
Mtmr14 Mtmr4 Mtmr6 Mtpn Mvd Mvp Mxd1 Myadm Myd88 Myh10 Myh9 Myl12b Myl6 Myo1e Myo1d Myo9a Myof N4bp1 Naa20 Nab2 Nabp1 Nadk Nae1 Napa Napg
Naprt Nbeal1 Nceh1 Ncf1 Ncf2 Ncf4 Nckap1l Nckap5l Ncoa3 Ncoa6 Ncoa7 Ndel1 Ndfip1 Ndfip2 Ndst1 Ndufaf7 Necap1 Nedd9 Nek6 Neurl1a Nf1 Nfat5 Nfatc2 Nfe2l1 Nfe2l2
Nfkb2 Nfkbia Nfkbid Nfkbie Nfkbiz Nherf1 Nhsl3 Niban1 Niban2 Nkiras2 Nkx3-1 Nlrc3 Nlrp3 Nmrk1 Nmt1 Nod1 Nol4l Notch2 Npc1 Npepps Nptn Nr4a1 Tec Nras Nrbp1
Nrdc Nrp1 Nsd3 Ntpcr Nub1 Nubpl Nucb2 Numb Nupr1 Nus1 Oit3 Olfm1 Or2d2 Or2k2 Or9a4 Osbpl8 Osbpl9 Osgin1 Osgin2 Osm Ostf1 Oxct1 P2ry1 P2ry2 Pacs2
Pacsin2 Padi2 Padi3 Padi4 Pank3 Pag1 Papss1 Parp3 Parp4 Parvb Pbx2 Pdcd1lg2 Pdcd6 Pdcd6ip Pdcl3 Pde7b Pde8a Pdlim2 Pdlim5 Pdlim7 Pdp1 Pdpk1 Pdpn Pdxk Pea15a
Peak1 Peds1 Per1 Perm1 Pex3 Pfkfb4 Pgd Pglyrp4 Pgm1 Pgpep1 Pgs1 Phc3 Phf23 Phlda1 Pi4k2a Pi4ka Picalm Pik3ap1 Pik3c2a Pik3ca Pik3cb Pik3r5 Pik3r6 Pikfyve Pilra
Pim1 Pip4k2c Pitpna Pitpnm1 Piwil2 Pja2 Pkn1 Plau Plaur Plcg2 Plec Plek Plekha1 Plekha2 Plekhb2 Plekhg3 Plekhm2 Plekhm3 Plekhn1 Plekho2 Plgrkt Plin3 Plk3 Plp2 Plpp2
Plscr4 Pnpla1 Pnpla8 Pofut2 Polb Ppard Pparg Ppm1a Ppp1r15a Ppp1r18 Ppp1r2 Ppp2r1a Ppp3ca Ppp3cc Ppp3r1 Praf2 Prag1 Prdx5 Mbp Prkaa1 Prkcb Prkcd Prkcg Prkch Prkd3
Prkx Prmt2 Prokr1 Cap1 Psen2 Psmd8 Psme2 Pstpip1 Pstpip2 Ptafr Ptger4 Ptges Ptgir Ptk2b Ptp4a2 Ptpn1 Ptpn12 Ptpn22 Ptpn23 Ptpn6 Ptpn9 Ptprc Ptprj Pttg1 Pttg1ip
Pxn Pycr1 Pygl Qpct Qsox1 Rab11a Rab11fip1 Rab11fip4 Rab14 Rab18 Rab19 Rab1a Rab20 Rab22a Rab35 Rab3d Rab4b Rab5a Rab5c Rab6a Rab7 Rab7b Rab8a Rab8b Rabac1
Rabep1 Rabgap1 Rabgef1 Rac2 Raf1 Rai14 Ralb Ralgapa2 Ralgapb Ralgds Ralgps1 Ranbp10 Rap1a Rap1b Rap1gap2 Rap2a Rap2c Rara Rasa2 Rasgef1b Rasgrp3 Rassf5 Rassf6 Rassf8 Rb1
Rbm47 Rbm7 Rbms1 Rbpj Rbsn Rcan3 Rcor3 Rcsd1 Rdh12 Relb Rell1 Relt Retreg1 Rexo2 Rgs1 Rgs10 Rgs14 Rgs2 Rgs3 Rhbdf2 Rhof Rhou Rhov Rilpl2 Rin2 Rassf4
Riok3 Ripk2 Ripor2 Rlf Rmc1 Rmdn1 Rmnd5b Rnasek Rnf11 Rnf115 Rnf13 Rnf130 Zfp36 Rnf149 Rnf157 Rnf19b Rnf41 Rnh1 Rock1 Rps27a Rps6ka3 Rraga Rragc Rras Rspry1
Rubcnl Rufy2 Rybp S100a10 S100a11 S100a4 S100a6 S100a8 S100a9 S1pr2 S1pr4 Sack1f Sacm1l Samd10 Samd4b Samd8 Samd9l Samhd1 Samtor Sars1 Sc5d Scamp1 Scimp Scyl2 Sdcbp
Sdhb Sec14l1 Sec23a Sec24a Secisbp2l Selenok Selenow Sell Sema4a Sema4c Sema4d Senp2 Senp3 Septin2 Septin5 Septin9 Serac1 Sertad1 Sertad3 Sesn2 Setd3 Wbp4 Sft2d1 Sft2d2 Sgk1
Sgms1 Sgpl1 Spp1 Sh2d6 Sh3bgrl Sh3bgrl3 Sh3bp2 Sh3bp5 Sh3glb1 Sh3kbp1 Sik1 Sike1 Sipa1l2 Skil Slain2 Slamf8 Slc11a1 Slc12a6 Slc15a3 Slc18a1 Slc19a2 Slc20a1 Slc23a2 Slc25a37 Slc25a38
Slc25a44 Slc26a1 Slc27a4 Slc2a6 Slc2a9 Slc30a1 Slc30a7 Slc31a1 Slc31a2 Slc35d2 Slc35f5 Slc37a1 Slc37a2 Slc37a3 Slc39a14 Slc39a4 Slc41a2 Slc61a1 Slc66a1 Slc66a2 Slc6a6 Slc71a2 Slc7a11 Slc7a8 Slc9a6
Slc9d1 Slco4a1 Smap1 Smap2 Smim15 Smox Smpdl3b Smurf1 Snap23 Snap29 Sntb2 Snx1 Snx10 Snx12 Snx13 Snx14 Snx18 Snx8 Soat1 Socs3 Xdh Sorl1 Sos2 Spag9 Spata6
Spcs1 Spg21 Sppl2a Spring1 Spryd3 Spryd7 Spsb2 Sptb Sptlc2 Sqor Sqstm1 Srgap2 Sri Ssh2 Sspn St14 St3gal5 St3gal6 Stam2 Stambpl1 Stard3nl Stard5 Stat6 Stk10 Stk17b
Stk38l Stk4 Stk40 Strip1 Strn Stx11 Stx3 Stx7 Stx8 Stxbp3 Sugt1 Sun1 Susd6 Svil Syap1 Syne1 Synj1 Synj2 Syvn1 Tada2b Taf13 Tagap Tal2 Taok1 Tapt1
Tarm1 Tbc1d1 Tbc1d10a Tbc1d10b Tbc1d23 Tbc1d2b Tbc1d8 Tbcb Tbk1 Tcp11l1 Tcp11l2 Tecpr1 Tent2 Tent5c Tfe3 Tfeb Tgif1 Tgm2 Thap4 Thbs1 Themis2 Ticam1 Tirap Tlr2 Tlr4
Tlr6 Tlr7 Tm2d2 Tmbim6 Tmc8 Tmcc1 Tmed4 Tmed8 Tmem106a Tmem120a Tmem120b Tmem135 Tmem154 Tmem164 Tmem168 Tmem170b Tmem171 Tmem184b Tmem185b Tmem243 Tmem273 Tmem38b Tmem43 Tmem50b Tmem63b
Tmem71 Tmem9b Tmod3 Tmsb10 Tmsb4x Tmx3 Tnf Tnfaip1 Tnfaip2 Tnfaip3 Tnfaip8 Tnfrsf11a Tnfsf14 Tnfsf8 Tnfsf9 Tnip1 Tnip2 Tnnc1 Tnni2 Tnrc18 Tns3 Tob1 Tollip Tor1a Lcp1
TP53BP2 Tpd52 Tpst2 Traf3ip2 Traf5 Trappc10 Trappc4 Trem1 Trib1 Trim25 Trim26 Trim35 Triobp Trp53i13 Trp53inp2 Trpv2 Trrap Tspan31 Tspyl1 Ttc39b Ttl Ttpal Tuba1a Tut7 Twf1
Twsg1 Txlnb Txn1 Txndc16 Txndc17 Ubap1 Ubash3b Ube2b Ube2f Ube2j1 Ube2l3 Ube2z Ubl3 Ublcp1 Ubp1 Ubr4 Ubtd1 Ubxn4 Ucp2 Ugp2 Uhmk1 Upp1 Uprt Usb1 Usp12
Usp22 Usp25 Usp32 Usp45 Usp8 Usp9x Uvrag Vamp3 Vamp4 Vasp Vav1 Vcl Vezt Vps11 Vps35 Vps37a Vps37b Vps39 Vps45 Vps4b Vps54 Vsir Vti1b WASHC2C Washc4
Wbp1 Wdr37 Wdr44 Wdr59 Wdr7 Wdr91 Wfikkn1 Wipf1 Wsb1 Wsb2 Wwp2 Xbp1 Xpr1 Xylt1 Ykt6 Ypel5 Ywhah Zbtb21 Zbtb42 Zbtb7a Zbtb7b Zc3h12a Zc3h12d Zdhhc20 Zdhhc9
Zfand2a Zfand3 Zfand6 Zfp28 Zfp281 Zfp287 Zfp318 Zfp36l1 Zfp382 Zfp516 Zfp655 Zfyve16 Zfyve26 ZNF597 Znfx1 Zyg11b

Down-regulated or lower (1506):
Cox18, Hnrnpl, Tars2, Qser1, Polr2a, Scube1, Zbtb44, Tbc1d30, Mcat, Ankle1, Pus7l, Cherp, Smarcc2, Incenp, Arhgef39, Ccnb2, Pabir2, Arid2, Zgrf1, N4bp2, Slc7a6os, Dnaaf10, Pum1, Cyb5rl, Dcaf15,
Timm44, Zfp687, ZNF251, Bub3, Rcc2, Ikzf1, Clk2, Galt, Mms22l, Klhl5, Ccdc78, Cavin1, Ntf5, Zfp280c, Epha7, Fgf2, Tbrg4, Rhbdd3, Epb41, Akr7a5, Prodh, Rabgap1l, Trir, Eef2k, Inafm2,
Bcl7a, Col5a2, Tuba1b, Mdc1, Eif3j1, Runx2, Gtf3a, Trim46, Rpap1, Dido1, Zfand4, Hoxa10, Ptgr3, Nrarp, Sirt1, Ganab, Grwd1, Rfc2, Hnrnpul1, Kbtbd4, Cstf3, Hmces, Cenpi, Galnt1, Jade3,
Ndufaf3, Clspn, Nmral1, Hgh1, Phf12, Ripor1, Prps1l1, Zfp706, Pcdh17, Rrp7a, Phtf1, Dctpp1, Cars2, Tti1, Phf3, ZNF362, Mrs2, Coprs, Mcm8, Dnajc27, Ino80c, Pole, Haus5, Igf2bp3, Stmn1,
Dcaf8, Tmem209, Man2a2, Kif19a, Ccnj, Gkap1, Mad2l1, Sned1, Ttll10, Poli, Ncapd2, Rwdd3, Tcf19, Pwwp2a, Pmm2, Angpt1, L3mbtl2, Ghrl, Tle6, Brd3, Hoxa7, Poglut3, Prorp, Matk, Ppan,
Fam174b, Macroh2a1, Bcl7c, Taco1, Ubn1, Lactbl1, Phkb, Serpine2, Lsm2, Kcnk12, Rbm4, Rbm39, Slc10a7, Cuedc2, Ints3, B4galnt4, Amfr, E2f1, Wee1, Supt20, Nek8, Dusp2, Pars2, Eme2, Satb1,
Ogfod1, Mrps26, Nuf2, Tcf3, Ccdc69, Mgme1, Tle2, Kctd1, Armc5, Pdia5, Dars2, Pcgf5, Ccdc15, Rxrb, Rprd1a, L3mbtl3, Anapc5, Ric3, Tfr2, Hoxa4, Dnph1, Csrp1, Setmar, Wdr12, Mmp17,
Ppp2r1b, Pdxp, Wdr90, Suds3, Thoc3, Zfp24, Rwdd2b, Slc49a4, Iffo1, Bicral, Ccdc63, Mpp2, Cdk13, Ttc9c, Umps, Swsap1, Btd, Terf2, Serinc5, Pdzd4, Rad1, Tmprss7, Zc3hav1l, Ddrgk1, Gria3,
Snrnp25, Scaf11, Zfp672, Top6bl, Phrf1, Sfpq, Dph7, Gpatch4, Lmnb2, Gins4, Arhgap35, Tpm2, Ppa2, Rrm1, Fancd2, Klhl23, Hspa2, Nup155, Smarcb1, Shfl, Espn, Dcaf17, Myh7b, Npepl1, Dusp9,
Tmem39b, Ociad1, Ivns1abp, Mc5r, Aimp2, Palb2, Twnk, Ints1, Smarcd1, Rnf125, Gclc, Nefh, Ccdc77, BOLA2B, Wdr4, Spc24, Mylk, Ncs1, Chl1, Gtf2i, Sox4, Hcn2, Nme4, Nudt19, Elk3,
Nudt21, Sugp2, Prrc2a, Rbm10, Cdt1, Rell2, Actr5, Txn2, Cdca5, Cep68, Zbtb16, Ndufb2, Cand2, Tmem59l, Cd1d1, Mtx3, Nrxn1, Phf14, Tspan32, Ap3s2, Parp2, Dalrd3, Haus4, Rpa2, Snrpd2,
Pogz, Tmem186, Metrn, Pdf, Tjp3, Lrwd1, Dapp1, Plscr3, Sfswap, Nudt16l1, Kank2, Prkdc, Slc25a26, Smim20, ZNF3, Calca, KIAA0586, Tmem156, Hif3a, Toe1, B3glct, Ccdc171, Cux1, Srf, Gnpat,
Mettl4, Zwilch, Pbx3, Wdr76, Osgep, Ddx49, Cchcr1, Arhgef2, Ncbp2, Anapc7, Exosc8, Akip1, Il33, Tube1, Aspm, C2cd3, Dbn1, Bambi, Arhgef25, Fam107a, Rmi2, Hsd17b1, Atpaf2, Cep128, Fam174c,
Gtf3c2, Cdc42bpa, Sik2, Mcm4, Rpp25, Ankrd10, Thg1l, Dnajc25, Kmt2a, Irx2, Cmtm7, Gne, Caprin1, Meis1, Maco1, Rdh10, Chdh, Pus3, Abraxas1, Polr3e, Dgcr8, Lipt2, Dipk1b, Wnt10b, Rsbn1,
Map7d2, Ankrd49, Zhx1, Atg12, Gstk1, Kbtbd13, Mus81, Ackr2, Gpr179, Garre1, Ago1, Glis3, Bora, Tdrkh, Phf24, Nrde2, Krt8, Sgk3, Slc29a3, Pitpnm2, Vmac, Dock8, Mtcp1, Dnmt1, Msh6,
Akap13, Rnf168, Entrep1, Meaf6, Gpx1, Cdh24, Sfxn2, Ccdc137, Chsy1, Bod1, Sec24c, Ccdc167, Trmt2a, Myl10, Tbc1d5, Dhx37, Pygm, Mbd3, Paip2, Sdsl, Ttc27, Psmc3ip, Ppp1r7, Arhgef28, Tifab,
Ltbp4, Tbc1d31, Hnrnph1, Vamp8, Nudt15, Syce2, Gadd45gip1, Ubiad1, Hnrnpu, Ttc13, Edc4, Ankrd13c, Reep1, Sirt3, Prcc, Miga2, Nptxr, Mapda, Ubtf, Col11a2, Astl, Itga4, Tacc2, Rbm48, Rev1,
Six5, Wdhd1, Pif1, Wdr73, Zc4h2, Khsrp, Trps1, Naa38, Mast2, Ddx43, Cdv3, Klhdc2, Stk16, Trmt2b, Aars2, Epc1, Rtel1, Mettl22, Cenpk, Nfkb1, Pabpc4, Mcm9, Adat1, Patz1, Zbtb45,
Hmbs, Pcm1, Mbd1, Pih1d1, G6pc3, Srprb, Baz2b, Hacd1, Naxd, Zc3h8, Mtrfr, Kdm2b, Vkorc1, Nubp1, H2az2, Abhd14a, Tmx2, Armc6, Fem1a, Rpn2, Alyref, Msantd7, Pan3, Brca2, Sart1, Wdr48,
Mmp28, Tsr2, Helz, Hcn4, Ranbp3, Crlf3, Prdm11, Hemk2, Trim58, Vipr1, Pomt1, Mrnip, Srsf6, Mypop, Uri1, Med12l, Nphp4, Sim2, Elf2, Poc1a, Nde1, Ina, Il20ra, Fntb, Tent5b,
Haus3, Dcps, Hnrnpa0, Ganc, Tfb1m, Spmip6, Lman2, Polr3k, Hoxa2, Sephs1, Emc10, Fryl, Rhoj, Raver1, Tedc2, Ttc28, Chd9, Txlna, Plekhg5, Mcm5, Ints4, Faf1, Rab44, Ino80e, Irx3,
Cln6, Bscl2, Tm7sf3, Hdac8, Muc13, Plvap, Naa40, Pacsin1, Mgat2, Ncaph2, Exog, Cdc20, HLA-DMA, Scfd2, Pcyox1l, Zc3h7b, Dcun1d1, Phc1, Trmt1, Akap12, Rad51, Xrcc2, Telo2, Kansl2, Ewsr1, Nanos1,
Tug1, Cspp1, Elf1, Mtfr2, Cenpo, Polr2m, Pfas, Rpl28, Tmem129, Ccdc138, Ttf2, Jmy, Wrap53, Myg1, Pold1, Mmp11, Rtkn, Gins3, Usp49, Usp2, Cntrl, Zbed4, Erh, Erfe, Exosc5,
Slmap, Fanci, Gbf1, Ubap2, Dnajc22, Rnaseh2c, Sppl2b, ZNF644, Slc35b4, Myorg, B3gnt7, Drosha, Nol6, Il31ra, Brd8, Bahcc1, Cactin, Fastkd5, Nr2c2, Lig1, Anapc1, Mylpf, Nup214, Pvrig, Slc35a4,
Phka2, Scmh1, Myb, Il9r, Supt5, Wdcp, Lpar1, Lrrcc1, Gon4l, Poln, Pik3ip1, Alpk3, Gpr19, Ice2, Zfp507, Slc35h1, Ctnnbl1, Clic5, Fignl1, Ndufb10, Rbm15b, Myh3, Rbm14, Tonsl, Trmt61a,
Nsun5, Lhx2, Cbx5, Tmem271rt, Dis3l, Cep63, Pycr3, Eid2b, Tesmin, Pou4f1, Hs3st6, Mettl13, Phf7, Rbck1, Adgrl1, Gtpbp1, Mlec, Lage3, Pik3r1, Msto1, Mef2c, Tomm34, Pccb, Hnf4a, Bad,
Gtf2a1, Ube3d, Nkrf, Gng12, Nol12, Commd7, E2f4, ZNF646, Zfp146, Steep1, Unk, Emc8, Timm9, Fads6, Smim24, Rsbn1l, Bcl2l12, Sinhcaf, Glra3, Ywhaq, Tbl2, Rag2, Ino80d, Topbp1, Sult4a1,
Ttc14, Med22, Sf1, Lypd3, Ctcf, Gbx2, Yipf2, Rps13, Pten, Tubb4b, Slc2a5, Cfap54, Rccd1, Trim65, Trim27, Hint2, Fgf1, Mgat5, Srsf2, Baz1a, Sf3a1, Tyw3, Mapre2, Slc7a4, Coq9,
Igfbp4, Slc44a2, Mad1l1, Ano6, Aaas, Cdkn2aip, Bckdha, Luzp1, Ep400, Rspo1, Cep72, Ajuba, Iftap, Dtl, Lrrc17, Card9, Dlg3, Ift27, Tchh, Arid1b, Ift52, Rras2, Hoxa5, Phf21b, Cxxc1,
Blm, Ilkap, Emilin1, Fadd, Fsaf1, Hdac10, Flt3, Chic2, Cdk17, Epop, Zfta, Pak1, Chaf1a, Mrgbp, Stxbp4, Ckap2l, Gfi1b, Rsad1, Ptpa, Ptgr1, Cfap97, Fdx1, Oip5, ZNF213, Ccdc61,
Klhl30, St7, Tshz1, Kif15, Nudt7, Stk11, Atxn7l1, Kcna3, Exo1, Ing5, Ramp1, Pknox1, Sf3a2, Spast, Smim14, Katnb1, Chtop, Cnp, Hpgd, Btn2a2, Chtf18, Kat8, Frat2, Kit, Sco1, Bcs1l,
Rasgrp2, Inka1, Smarcc1, Top3a, Trmt112, Dhx16, Zmat5, MORC2, Dclre1a, Tas1r1, Cenpm, Uqcc6, Rnf220, ZNF483, Sac3d1, Dcph1, Ptpdc1, Cby1, Mrpl36, Traf2, Tbc1d9b, Fen1, Zfp800, Abhd17b, Nat10,
Ppm1e, Chrm4, Adck5, Kansl1l, Hmgn2, Vps52, Tdp2, Mllt3, Rpl18a, Unc5a, Micos13, Lrp11, Gpr160, Dnaaf2, Prpf8, Zfp41, Vcpkmt, Eftud2, Armcx6, Casp2, ZNF777, Pde3b, Scyl3, Hp1bp3, Pdcd4,
Rev3l, Polr2i, Zbtb1, ZNF282, Ecpas, Mlf1, Surf2, Ica1l, Rnf216, Tmem69, Dock3, Slc17a7, Ipo9, Pex12, Mios, Tkfc, Pold3, Bpifc, Mrpl44, Coq2, Puf60, Ankrd28, Pcnt, Acp6, Ctbp2,
Msl3, Chaf1b, Traip, Srcap, Trim66, Tap2, Amigo1, Tsen54, Numa1, Timeless, Zfp212, Atm, Purb, Npr2, Tmem14a, Bmi1, Ptpn11, Eif3l, Sp9, Kdelr3, ZNF566, Psmg3, Dipk2a, Dtx4, Chek1,
Cops7a, Ezh2, Tent5a, Dtymk, Ajm1, Adsl, Col7a1, Polr2d, Mapt, Pcdhga4, Thumpd2, Yju2, Zbtb25, Cdc42bpg, Slc5a11, Prim2, Kbtbd7, Arfrp1, Bmp1, Fut8, Hdhd2, Bcor, Cfap44, Tmem229b, Acyp1,
Brf2, Nup50, Fiz1, Ssbp2, Cep295, Etaa1, Sclt1, Pabpc1, Dffa, Etfb, Tsc22d2, Tsen15, Csnk1g3, Agbl5, Cd2bp2, Acin1, Fto, Vps25, Anks1, Supt16, Dpf2, Zdhhc16, Foxd1, Wdr77, Rpgrip1l,
Nubp2, Git2, Cbx2, Ercc4, Ears2, Ltk, Asic1, Eeig2, Ppp1r9b, Rad50, Fgf11, Atad5, Stat5a, Pik3c3, Flad1, Ift38, Bphl, Ildr2, Nosip, Ddx11, Mfsd2b, Diras2, Cdca2, Pdrg1, Tmem177,
Nrcam, Cnot6l, Itfg2, Nr2c1, Pex13, XNDC1N, Prkcsh, C2cd5, Marveld1, Wdr89, Rbm22, Arglu1, Gab1, Dph5, Mlh1, Polr1c, Kcng2, Nprl3, Abcb8, Tert, Vcpip1, Runx1, Nelfcd, Pfn4, Cnih1,
Mllt10, Prob1, Fancm, Sh2d5, Zcchc8, Ankrd13a, Pla2g4c, Abcc2, Irx5, Arhgap11a, Sars2, Hnrnpab, Mtr, Neto2, Atp11b, Pomt2, Ptrh2, Map2k5, Mcm10, Med16, Cdc6, Zfp692, Hoxa6, Pitx2, Ca4,
Kcnh2, Spag5, Srbd1, Rab17, Obi1, Smad5, Anapc13, Eefsec, Frat1, Ptpru, Fcho1, Cbfb, Cntrob, Mcm7, Susd1, Gatad1, Lmo1, Nol9, Necab3, Arl6ip1, Fam98c, Gp9, Ctr9, Sft2d3, Copg1,
Ada, Rrp12, Zfp280d, Zfp592, ZNF317, Cenpp, Nr2c2ap, Ppfia1, Mutyh, Usp47, Med24, Lmo2, Spice1, ZNF782, Acads, Sorcs2, Fbxl19, Gins2, Pola2, Pot1a, Gen1, Tfip11, Cplane2, Slc30a5, LOC728743,
Klhl22, Atg101, Rad51ap1, Ccnk, Foxred1, Myo15b, Tbc1d22b, Parn, Trim59, Lyrm4, METTL2A, Trmt1l, Sap130, Pced1a, Zkscan8, Mrpl49, Fev, Mcm6, Hes6, Ccdc117, Znrf2, Smg5, Lrrc36, Tmed1, Serpinf1,
Urb2, Sart3, Adam11, Vars2, Zbtb2, Cdk6, Ctc1, Mrpl34, Suv39h1, Dus3l, Rab11fip2, Trim44, F2rl3, Gle1, Qprt, Zcchc17, Dtwd2, Rps11, Cdc26, Cit, Itgb3bp, Zfp410, Foxd2, Dgcr2, Ppm1l,
Scap, Bend3, Polrmt, Hnrnph3, Pgls, Zswim5, Smg6, Supv3l1, Tubd1, Cdan1, Pdpr, Etv6, Gps1, Recql, Foxc1, Cdk5rap2, Top2a, Reep6, Tufm, Ccdc166, Or13j1, ZNF606, Tubb4a, Pigh, Smpd4,
Ern1, Sesn1, Nudt5, Kif17, Smco4, Ext2, Tada2a, Srrt, Gabpb2, Col4a2, Tspear, Ccdc85c, Nsd2, Zc3h4, Pabpn1, Dhx33, Cbx4, Cpsf4, Upf3a, Spsb3, Zfp422, Cfap57, Dzip3, Zbtb10, Rfc3,
Rad51d, Tanc2, Fis1, POM121C, Gcdh, Pecam1, ZNF184, Xxylt1, Carmil2, Cstf1, Sptbn2, Pask, Nynrin, Ylpm1, Rpl21, Adam17, Trmt5, Arfgap2, Gapt, Hdac3, Znrf1, Sord, Vps16, Rreb1, Dele1,
Prmt3, Myo16, Kdm3b, Adgrg1, Rnf126, Sumo3, Ano7, Elp3, Mecr, Cep131, Terf1, Ciao1, Cep41, Ift57, Nudt6, Gpat4, Mrrf, Tdrd3, Ovca2, Exd2, Ebag9, Skida1, Csmd1, Dcaf4, Cdkn1b,
Adgra3, Amer1, Phf5a, Taf5l, Ferry3, Fam171a2, Tubgcp3, Alg8, Bola3, Akap1, Atp2b4, Smc4, Gtf3c5, Slc35b2, Cluh, Bckdk, Ilf3, Adcy6, Kat2a, Mcm2, Fahd1, Abcf1, Fancg, Pwp2, Nadk2,
Tmem87a, Art5, Lrrk1, Tcf7l2, Shd, Sertm1, Mtfp1, Psmb8, Wdr46, Fxn, Ssbp3, Mtrf1l, Gar1, Ptpn7, Zcwpw1, Secisbp2, Fbxo48, Casd1, Ift80, Cpsf7, Ska2, Thrap3, Hrob, Cenph, Nup85,
Exoc3l, Mtg1, Ncoa5, E2f6, Kcne3, En2, Bard1, Oxtr, Pole2, Sppl3, Msh2, Kansl3, Ism1, Xpc, Fmr1, Hmgb3, Nono, Myef2, Slitrk2, Anapc16, Glg1, Ccdc97, Cenpn, Zfp512b, Parp8,
Ddx23, Guf1, Runx3, Mlkl, Cnpy4, Fam117a, Sass6, Zmym4, Cnot3, Rfc5, Rad54l, Rfwd3, Smim5, Gpaa1, Mplkip, Mrpl15, Crebzf, Pdgfrb, Arid1a, Skp2, Eme1, Nfyc, Pnn, Mical2, Notum,
Ogfrl1, Nrg2, Recql4, Dynlt5, Nsmce4a, Trmo, Lmnb1, Lvrn, Tmem201, Marchf3, Cep97, Nt5m, Aven, Tut1, Ddost, Dph1, Dscc1, Mettl27, Zfp746, Erg, Depp1, Cyb561d2, Icam2, Ints7, Ccnf,
Med13l, Accs, Cdca7l, Clstn1, Edc3, Otos, Slc39a9, Mns1, Lhpp, Kif5a, Myo18b, Ubl4a, Ddx47, Nsl1, Irf2bp1, Srek1, Fam43a, Pidd1, Cep135, Pawr, Rplp0, Timm21, Mybl2, Adgra2, Stard7,
U2af2, Ndor1, Adamts6, Prrt3, Cdca7, Zc3h12c, Evpl, Diaph3, Yeats2, Wdr82, Glyctk, pc, Ncor1, Sin3a, Ints5, Wtip, Cdk4, Icos, Jmjd1c, Cenps, Emc3, Osbpl7, Atpsckmt, Mbtps1, KIAA1958,
Cnn3, Pex7, Usp11, Cntln, Iba57, Dclk2, Eml3, Eif5a2, Spag4, Proser3, Cyb5d1, Maz, Adgrg3, Klf1, Foxp1, Mapk11, Tacc1, Inip, Drc7, Ache, Il12a, Fancc, Tfap4, Phf19, Tgfbr3,
B3galt6, Mrpl24, Tmem44, Espnl, H6pd, Wdfy1, Phf1, Tfdp1, Mettl3, Mettl6, Fam133b, Rfx5, Nid2, Polr3h, Dspp, Zc3h18, Heg1, Sgip1, Fkrp, Nudt1, Gdf11, Baz1b, Exosc10, Thap2, Rgs12,
Tssc4, Ticrr, Gpr171, Mettl14, Trim28, Msl2, Alg6, Coasy, Cacna2d4, Kif18b, Fam120c, Spidr, Ogdhl, Gmpr2, Qtrt1, Ppp6r1, Uhrf1, Sav1, Pradc1, Dmrt2, Arl2, Ap1g2, Myo19, Zfp322a, Arap2,
Rhbdf1, Zbtb40, Alg3, Zkscan14, Cyp46a1, Fastkd2, Mbnl1, Rcor2, Tmem8b, Top3b, Cacna1b, Rusc1, Bag2, Rnf227, Col19a1, Snd1, Myom1, Utp6, Pkmyt1, Hoxa3, Dnmt3b, Thoc6, Chst13, Suv39h2, Zmym3,
Cracr2b, Hcfc1, B9d2, Pgam5, Pex26, Sema6b, Setd1a, Tedc1, B4galnt1, Mpg, Gna15, Mras, Dmac2l, Tyro3, Tubgcp2, Dnajc10, Ddn, Hmgn1, Abhd11, Ung, Col5a3, Ankrd54, Fzd8, Bcl2, Rusf1,
Ddx51, Cep78, Nsmce1
